Perturbed factor: FOXP1 (DataSet_01_88)
Species: Homo sapiens
Database: KnockTF
Method: differential expression after knockdown or knockout of a transcription factor or cofactor; direction is not given

Most changed genes, in the source's order (500):
DIRAS3, UPF2, ACP5, SLC40A1, CYP1B1, TIMP3, CNN1, IL13RA2, SIRT6, TEC, GJA5, BST1, SMOC2, XIRP1, IL33, CXCL6, KRT23, CD69, APAF1, EGR4, LZTS1, RBP4, SEMA5B, IRS2, HES5,
HTR1D, ATP8A2, KCNAB1, CFAP100, SPTA1, DPPA2, LINGO2, RNU12, PI3, CCNE2, PDE9A, NLRP14, ARHGAP9, DEFB4A, MAL2, C5orf34, NEK7, AOX1, CELA2B, GARIN1B, SORCS1, CPXM2, CCDC82, KCNE3, SCOC,
PLVAP, ANGPTL5, SLITRK3, DLL4, GUCY1A1, FAP, ITGA10, ESX1, CYP2D6, SCTR, SPATA12, TNFSF10, ACKR4, DPF1, TBC1D30, CCNA1, TACR1, INHBB, RCSD1, ZNF319, MICA, TMEM151B, HOXB8, EDN2, PAX6,
WNK4, TMEM106A, FAM111B, SEMA3G, WDR88, BMP4, FREM1, TNR, KIF14, IRGC, RARS2, OLAH, CA11, FAM241B, DUSP26, ZNF519, PRPH, SET, TMEM71, TMPRSS2, HHLA1, P2RY10, SPO11, TNNC1, CH25H,
TMEM37, ADAT2, LHCGR, PLSCR4, GPRIN2, CDH18, NOSTRIN, ZCCHC2, DDX10, ADGRF5, CST2, TMEM64, TBX10, GLT8D2, GCNT4, FBXL16, LOC282997, SPTLC3, TIGD4, PPP1R1C, SERPINF1, PCDH9, SLC22A1, PTX3, TRIML2,
PDE10A, NKPD1, PCDHA1, CUBN, FAM209A, SPTBN5, F2RL1, SPON2, CXCL8, CDH17, SLC24A1, MFAP2, FOXA3, TNNI1, LOC100422737, C1orf21, PARVG, APOL3, CTSK, LOC389791, AMELX, SIGLEC15, CA14, LOC100144602, GSTM2,
GJA4, RASGEF1C, SPATA31H1, FBLN2, GSDMA, PCED1B, IL17C, NSG1, TRPM5, CTTNBP2, ZBTB6, BTK, CDH11, ABCG2, NEUROD6, HAPLN2, HSPA13, MYL9, KRT37, C5AR2, ZNF287, MAOA, NLRP2, MSLN, MAPK6,
CDHR2, ENTREP2, EYA1, TPPP3, FOSB, ABCC8, CSMD1, LY6G6C, SYDE2, FGF16, NFE2L3, CFAP70, SLC6A5, KCNK5, FOXP1, KRTAP4-8, PYCR2, LOC100270746, CDX2, SKAP1, METTL27, MYBPC1, LOC729678, TSPAN15, LOC284648,
PPP1R3E, PAK6, CRYL1, BRINP2, ANP32B, TNFRSF13C, LOC388588, GARS1, WNT3A, NFKBID, KCNJ2-AS1, SELENOV, IPMK, OPRD1, PLN, KIF12, GPR158, LAMP5, NHS, MAL, ATL1, OR6K2, STAT4, B3GALT4, SLC32A1,
CX3CL1, SPINK1, TLR9, GDF3, RGS17, PRDM6, MYL2, INTS2, ANK2, SCGB3A1, MAB21L1, TTC19, ASPG, PGLYRP1, MTX3, GPR31, ABCG5, RAB1A, DBF4, SAMD10, CLPSL2, P2RX1, COIL, SSC5D, LY6D,
GPBAR1, RND1, ZNF804A, ETV3L, CPA3, PRSS30P, MAGI2, PRSS35, DYNLT5, IRF6, NEFH, TUBE1, KCNA6, NEIL3, ADGRD1, SGO2, CLCN5, DBR1, TMEM105, LRRC36, LRP8, C7orf33, C1orf94, LOC375196, LOC100130950,
MYO5B, GLCCI1, PHACTR3, HMX1, KRTAP4-9, CRYM, AMH, TNS4, PHLDB2, TOX, CATSPERD, CAMK2B, GPX5, VN1R5, RDH16, PDGFRB, POU2F3, CYP2S1, BDKRB2, ZMYND12, RUNX3, ZSWIM5, HABP4, NKAPL, LORICRIN,
ATAD2, KRT13, ZNF75A, ZBTB49, CRYBG1, KLRG1, ITGA2B, ZNF717, STMN3, CCL7, CRISPLD1, SKA1, ACTL7B, PRSS21, CLUHP3, CSF3, LOC647946, GFI1B, KCNAB3, AKR1C3, POPDC1-AS1, RNF112, SLC10A4, GZMH, PPP1R14A,
IL22, GGT8P, EIF2S2, SERP2, LNPK, HAAO, LY6G5B, LGALS4, IWS1, NPY4R, GLTPD2, ELOA3P, CDK2, LOC595101, RRAGB, CXCL5, SPACDR, LYPD1, LINC02870, PNMA2, LIPT2, FXYD3, PNPLA5, LMX1A, NLGN4X,
NMUR2, TNIP3, NR4A3, ERAP2, SLC5A5, STPG2, KIT, ANK1, CLEC3B, OR51Q1, IGFBP3, KCNN4, HSD17B6, RCAN2, NOTUM, ZNF443, STAC2, FFAR2, C10orf90, LINC00526, SSTR4, PTGDR, TOP2A, NEURL1, SERPING1,
EBF1, KCNK12, TMEM171, LRATD2, LILRB2, EGF, RFX6, TNFRSF21, NUCLEOLIN, CATSPER1, CLDN9, PRDM16-DT, KCNH3, SCN8A, CDKL1, PANK2, TCF19, RAB33B, ALKBH8, IL1RAPL1, FAM227B, DMBT1, RAB39A, SP7, CXADR,
ENOX1, RNASE1, PLEKHN1, TGFBR3, HCG4, WDR76, OXTR, TEX13B, SLC22A15, FGF5, PLA2G4C, ECPAS, LIN7A, CD27, THNSL2, SCUBE3, TBATA, PLPPR1, SMN2, NAP1L1, LMOD1, LOC400891, ITGB4, LCN1, CDHR4,
CNGB1, CXCL1, NPB, HSPA6, DNASE1, TFAP2E, PKNOX2, MX1, CYP4F22, CNKSR3, OAS3, TRIP6, OR2A9P, IL11, THOC1, ZDHHC13, ITLN2, PARG, LOC643733, HAS2, CLDN12, DCLRE1B, TCIM, PRCD, SLC17A5,
EOGT, VSIG1, ETV7, MYO7A, UTP15, TRIM34, CXCL2, SLC46A3, GUCY1B1, WNT5A, SUN3, TLR3, RGS22, TRAPPC2, PPP4R3B, TCL1A, GPR142, RNF113B, ADAMTS10, HMOX1, SLC16A9, HOXD1, SEC63, HSD17B12, SNCAIP,
PTH1R, CFHR1, HSD17B2, STAMBPL1, NPTX1, IFIT1, FBXO2, GPRC5D, ZAN, BATF, PREPL, GNMT, MME, STON1-GTF2A1L, PALB2, PRG3, MYBPH, NNAT, CALHM4, GH1, VTA1, KCNA7, FZD10, RAMP1, PIK3C2B
